Organism: Homo sapiens
Source: Enrichr library LINCS L1000 Chem Pert
Set type: genes differentially expressed after treatment with a drug or compound
Resource: https://clue.io/

Up-regulated or higher (80):
- HGF (hepatocyte growth factor)
- TWIST1 (twist family bHLH transcription factor 1)
- ADD3 (adducin 3)
- GUCY1A1 (guanylate cyclase 1 soluble subunit alpha 1)
- ANGPTL2 (angiopoietin like 2)
- VCAN (versican)
- BIK (BCL2 interacting killer)
- PRODH (proline dehydrogenase 1)
- HOXD1 (homeobox D1)
- CD24 (CD24 molecule)
- CHI3L1 (chitinase 3 like 1)
- HLA-DQB1 (major histocompatibility complex, class II, DQ beta 1)
- H2AC6 (H2A clustered histone 6)
- SHB (SH2 domain containing adaptor protein B)
- WT1 (WT1 transcription factor)
- GAGE3
- C1RL (complement C1r subcomponent like)
- NXN (nucleoredoxin)
- ST18 (ST18 C2H2C-type zinc finger transcription factor)
- MXRA5 (matrix remodeling associated 5)
- PRKAR2B (protein kinase cAMP-dependent type II regulatory subunit beta)
- FGFR3 (fibroblast growth factor receptor 3)
- SULT1A1 (sulfotransferase family 1A member 1)
- TRIM38 (tripartite motif containing 38)
- THBS2 (thrombospondin 2)
- H3C10 (H3 clustered histone 10)
- BCL11A (BCL11 transcription factor A)
- ASPN (asporin)
- VAV3 (vav guanine nucleotide exchange factor 3)
- F13A1 (coagulation factor XIII A chain)
- DKK3 (dickkopf Wnt signaling pathway inhibitor 3)
- NR4A2 (nuclear receptor subfamily 4 group A member 2)
- ZNF91 (zinc finger protein 91)
- LY6E (lymphocyte antigen 6 family member E)
- COLEC12 (collectin subfamily member 12)
- PPL (periplakin)
- C7 (complement C7)
- SORL1 (sortilin related receptor 1)
- TRPS1 (transcriptional repressor GATA binding 1)
- MDK (midkine)
- LPAR6 (lysophosphatidic acid receptor 6)
- CCNG2 (cyclin G2)
- SELENOP (selenoprotein P)
- FZD5 (frizzled class receptor 5)
- SPON1 (spondin 1)
- GPNMB (glycoprotein nmb)
- EVI2A (ecotropic viral integration site 2A)
- RBP1 (retinol binding protein 1)
- S100A8 (S100 calcium binding protein A8)
- H2BC12L (H2B clustered histone 12 like)
- SELENBP1 (selenium binding protein 1)
- CHEK1 (checkpoint kinase 1)
- CASP1 (caspase 1)
- EHD3 (EH domain containing 3)
- CFB (complement factor B)
- RAB25 (RAB25, member RAS oncogene family)
- SLC34A2 (solute carrier family 34 member 2)
- CTSV (cathepsin V)
- SH3YL1 (SH3 and SYLF domain containing 1)
- C1R (complement C1r)
- CEACAM6 (CEA cell adhesion molecule 6)
- GUSBP3 (GUSB pseudogene 3)
- STON1 (stonin 1)
- JUP (junction plakoglobin)
- SOX4 (SRY-box transcription factor 4)
- KRT19 (keratin 19)
- ITM2C (integral membrane protein 2C)
- H2BC12 (H2B clustered histone 12)
- SPON2 (spondin 2)
- ZDHHC11 (zDHHC palmitoyltransferase 11)
- CXADR (CXADR cell adhesion molecule)
- TOB1 (transducer of ERBB2, 1)
- P4HTM (prolyl 4-hydroxylase, transmembrane)
- GALNT6 (polypeptide N-acetylgalactosaminyltransferase 6)
- ASS1 (argininosuccinate synthase 1)
- H2BC5 (H2B clustered histone 5)
- TPP1 (tripeptidyl peptidase 1)
- NMU (neuromedin U)
- PRKCI (protein kinase C iota)
- EXPH5 (exophilin 5)

Down-regulated or lower (43):
- FABP7 (fatty acid binding protein 7)
- SPATS2L (spermatogenesis associated serine rich 2 like)
- GBP1 (guanylate binding protein 1)
- AKR1B10 (aldo-keto reductase family 1 member B10)
- MCM2 (minichromosome maintenance complex component 2)
- PCNA (proliferating cell nuclear antigen)
- MET (MET proto-oncogene, receptor tyrosine kinase)
- PDLIM5 (PDZ and LIM domain 5)
- RARRES1 (retinoic acid receptor responder 1)
- NEFM (neurofilament medium chain)
- GINS2 (GINS complex subunit 2)
- AKAP12 (A-kinase anchoring protein 12)
- PHLDA2 (pleckstrin homology like domain family A member 2)
- STAT1 (signal transducer and activator of transcription 1)
- CD59 (CD59 molecule (CD59 blood group))
- MARCKS (myristoylated alanine rich protein kinase C substrate)
- APOD (apolipoprotein D)
- SLC39A6 (solute carrier family 39 member 6)
- GADD45B (growth arrest and DNA damage inducible beta)
- SPP1 (secreted phosphoprotein 1)
- TGFBR2 (transforming growth factor beta receptor 2)
- RGS4 (regulator of G protein signaling 4)
- SLC16A3 (solute carrier family 16 member 3)
- WDR1 (WD repeat domain 1)
- CYP1B1 (cytochrome P450 family 1 subfamily B member 1)
- TM4SF1 (transmembrane 4 L six family member 1)
- CTPS1 (CTP synthase 1)
- ASPH (aspartate beta-hydroxylase)
- SACS (sacsin molecular chaperone)
- MCM5 (minichromosome maintenance complex component 5)
- CXCL9 (C-X-C motif chemokine ligand 9)
- POLE2 (DNA polymerase epsilon 2, accessory subunit)
- NME1 (NME/NM23 nucleoside diphosphate kinase 1)
- EFHD2 (EF-hand domain family member D2)
- PLOD2 (procollagen-lysine,2-oxoglutarate 5-dioxygenase 2)
- GALE (UDP-galactose-4-epimerase)
- PEX11A (peroxisomal biogenesis factor 11 alpha)
- SLC7A1 (solute carrier family 7 member 1)
- UGDH (UDP-glucose 6-dehydrogenase)
- EPS8 (EGFR pathway substrate 8, signaling adaptor)
- TGM2 (transglutaminase 2)
- SERPINE1 (serpin family E member 1)
- COL5A1 (collagen type V alpha 1 chain)

Gene list: LJP006 HS578T 24H-fostamatinib-10
